Gene set: DPY19L3
Organism: Homo sapiens
Source: Harmonizome dataset CM4AI KOLF21J CRISPRi Gene Perturbation Atlas
Set type: gene perturbation
Association: gene-gene perturbation associations by differential expression of gene A following perturbation of gene B
Measurement: gene expression by RNA-seq
dpy-19-like 3 (C. elegans).  (NCBI Entrez Gene Database, 147991)

Increased expression (266):
ESAM, SPRR2E, FMOD, C1QTNF9B, ATP6V0D2, KCND1, SLC26A9, SAMD15, SBSN, PXT1, ARHGAP36, ADAM2, C5AR2, SLC4A9, GPR12, PLEKHS1, OCM, CBLIF, MUCL3, RIMBP2, OIT3, LRRC3, GALNTL5, SPINT4, CDKN2B,
AADACL3, TKTL1, NR2F1, TPH1, HSD3B1, MGAM2, OR10A3, GNLY, KLRK1, MEIG1, CD19, SCGB3A1, PHYHIPL, CAPNS2, HOXB2, LILRB3, HCRTR2, CA6, PNOC, SLC10A6, LRRC61, SPAG8, PTK6, MYO1A, PRDM8,
SPDYE2B, S100A1, NR4A3, CX3CR1, C11orf87, NOTUM, GNAT2, SPP2, FAM161B, KCNE4, KCNE2, PMCH, GSTT2, IGFL2, COXFA4L2, TCERG1L, RD3, PLCZ1, OR6F1, WNT16, FCMR, GPR37L1, LY6K, LTA, ACE2,
GOLGA6L10, TAS2R60, SPMAP1, OR56B2, CPNE8-AS1, RHEX, CFAP206, PLPP4, DERPC, SPATS1, HAO2, LOC124905976, VCX3B, PGLYRP2, NR0B1, OAS2, PVRIG, KLF17, RAET1E, GUCA1C, PLVAP, CST11, SLC5A1, NPAP1, CDH5,
OASL, PCDHB11, GSC, GJD2, KLRF2, TLR1, SCRT2, SIM2, GOLGA7B, PTP4A1, TEX101, MAGEB3, USP26, PLGLB2, GP2, ZNF546, STK16, CPSF4L, OR5H14, IL21R, WFDC8, CALHM1, TMEM202, BCL2A1, F10,
ZSCAN4, SUN5, TBC1D28, OR4D10, DNAJC22, AGR3, TCF21, GPR50, CIDEC, GFI1B, LAIR1, HKDC1, CD53, LY96, TG, TF, SYNGR4, LHX3, RGS4, ERVV-2, PLA2G2C, GJB6, CTXN2, CHIT1, UTS2R,
SLC6A13, C22orf42, DRD2, EVPLL, DNTT, KLK11, EGR2, C20orf144, CHRNA1, CFB, SCN3A, GRAP2, ZNF534, GPBAR1, OR56B1, SLC51B, ANGPTL5, MMP12, CYP2J2, CYP2W1, NXF3, ZPLD1, ADRA1B, C10orf90, C5orf46,
WBP2NL, FITM1, PITX2, IFNK, ZNF844, ZNF70, TRPM6, FLRT3, LPL, ODF2L, ECT2, METTL22, G3BP2, EPOR, KCNK2, CLPTM1, IPMK, NAA60, PLAUR, XYLB, TIMM23B, SWI5, ODAD2, DGKA, HS6ST2,
CPLX1, GPAT2, SMIM45, CECR2, APH1A, PBX3, MMP19, CMTM8, PITPNM3, CRYGA, MAOB, RNF187, STON1, MROH8, CILK1, GDI2, SPATA2L, NEDD4, HNRNPR, GALK2, CKAP5, CENPX, SMARCD2, CNN1, NELFA,
STAM2, USP38, SLC8B1, MCF2L2, CTHRC1, SCYL1, PLP2, GALNT8, HOOK1, CDC42SE2, ARL4A, DHX35, ZPR1, KIAA1614, GRIA4, ARL6IP6, PYGM, DRD4, OR2AG2, XK, C17orf107, UTS2B, LGALS4, EPB41, CDR2L,
E4F1, AGPAT4, PPP4R4, SLC41A2, MCM10, POP5, COPS2, BCL9L, SPMIP4, CENPH, CLTC, CREB5, USP24, ABRAXAS2, CLIC6, VEZF1

Decreased expression (112):
- POM121L2 (POM121 transmembrane nucleoporin like 2)
- ZFP28 (ZFP28 zinc finger protein)
- PTPN22 (protein tyrosine phosphatase non-receptor type 22)
- ATP6V1G2 (ATPase H+ transporting V1 subunit G2)
- ZFP92 (ZFP92 zinc finger protein)
- FGF4 (fibroblast growth factor 4)
- COX8C (cytochrome c oxidase subunit 8C)
- SLA2 (Src like adaptor 2)
- SAA1 (serum amyloid A1)
- CCDC126 (coiled-coil domain containing 126)
- PAX3 (paired box 3)
- PITPNM2 (phosphatidylinositol transfer protein membrane associated 2)
- OAF (out at first homolog)
- NIM1K (NIM1 serine/threonine protein kinase)
- ACTL8 (actin like 8)
- AGBL1 (AGBL carboxypeptidase 1)
- APOBEC4 (apolipoprotein B mRNA editing enzyme catalytic polypeptide like 4)
- CD5 (CD5 molecule)
- RIPPLY2 (ripply transcriptional repressor 2)
- CTXND1 (cortexin domain containing 1)
- ACP7 (acid phosphatase 7, tartrate resistant (putative))
- PRICKLE4 (prickle planar cell polarity protein 4)
- TENT5D (terminal nucleotidyltransferase 5D)
- BCL6 (BCL6 transcription repressor)
- PTGER2 (prostaglandin E receptor 2)
- HSPA1L (heat shock protein family A (Hsp70) member 1 like)
- MYLK3 (myosin light chain kinase 3)
- TCAP (titin-cap)
- ANKRD53 (ankyrin repeat domain 53)
- C1orf53 (chromosome 1 open reading frame 53)
- SLC5A9 (solute carrier family 5 member 9)
- SLC2A7 (solute carrier family 2 member 7)
- TTLL2 (tubulin tyrosine ligase like 2)
- ANKRD42-DT (ANKRD42 divergent transcript)
- COX10 (cytochrome c oxidase assembly factor heme A:farnesyltransferase COX10)
- EML2 (EMAP like 2)
- NDUFS8 (NADH:ubiquinone oxidoreductase core subunit S8)
- SORCS2 (sortilin related VPS10 domain containing receptor 2)
- DPY19L3 (dpy-19 like C-mannosyltransferase 3)
- SLC12A1 (solute carrier family 12 member 1)
- SENP1 (SUMO specific peptidase 1)
- EOLA1 (endothelium and lymphocyte associated ASCH domain 1)
- DENND2D (DENN domain containing 2D)
- NIPA2 (NIPA magnesium transporter 2)
- CHODL (chondrolectin)
- SCNN1A (sodium channel epithelial 1 subunit alpha)
- FERMT3 (FERM domain containing kindlin 3)
- INPP1 (inositol polyphosphate-1-phosphatase)
- C1GALT1C1 (C1GALT1 specific chaperone 1)
- FBXL6 (F-box and leucine rich repeat protein 6)
- DUS4L (dihydrouridine synthase 4 like)
- LDHAL6A (lactate dehydrogenase A like 6A)
- MATN2 (matrilin 2)
- VDAC1 (voltage dependent anion channel 1)
- LYNX1 (Ly6/neurotoxin 1)
- C1orf116 (chromosome 1 open reading frame 116)
- C4orf51 (chromosome 4 open reading frame 51)
- RPLP1 (ribosomal protein lateral stalk subunit P1)
- GRM2 (glutamate metabotropic receptor 2)
- CITED1 (Cbp/p300 interacting transactivator with ED-rich tail 1)
- CXCR5 (C-X-C motif chemokine receptor 5)
- G0S2 (G0/G1 switch 2)
- RPL6 (ribosomal protein L6)
- DNAJB9 (DnaJ heat shock protein family (Hsp40) member B9)
- HAUS3 (HAUS augmin like complex subunit 3)
- POLR2L (RNA polymerase II, I and III subunit L)
- MPZL3 (myelin protein zero like 3)
- DDX56 (DEAD-box helicase 56)
- CS (citrate synthase)
- RPS27A (ribosomal protein S27a)
- ABCB1 (ATP binding cassette subfamily B member 1)
- DLEC1 (DLEC1 cilia and flagella associated protein)
- ZNF582 (zinc finger protein 582)
- FAM135A (family with sequence similarity 135 member A)
- MPDU1 (mannose-P-dolichol utilization defect 1)
- GPALPP1 (GPALPP motifs containing 1)
- KLHL3 (kelch like family member 3)
- FNDC10 (fibronectin type III domain containing 10)
- MTNAP1 (mitochondrial nucleoid associated protein 1)
- ASPNAT (aspartate N-acetyltransferase)
- CFD (complement factor D)
- TTF1 (transcription termination factor 1)
- CCDC138 (coiled-coil domain containing 138)
- KIFC3 (kinesin family member C3)
- IFT22 (intraflagellar transport 22)
- RIOK1 (RIO kinase 1)
- AMER1 (APC membrane recruitment protein 1)
- MMP11 (matrix metallopeptidase 11)
- LAMP2 (lysosome associated membrane protein 2)
- PARP8 (poly(ADP-ribose) polymerase family member 8)
- NASP (nuclear autoantigenic sperm protein)
- SPEN (spen family transcriptional repressor)
- NUB1 (negative regulator of ubiquitin like proteins 1)
- NIPSNAP3A (nipsnap homolog 3A)
- HLA-DPB1 (major histocompatibility complex, class II, DP beta 1)
- ZNF69 (zinc finger protein 69)
- GAR1 (GAR1 ribonucleoprotein)
- PLD3 (phospholipase D family member 3)
- ATCAY (ATCAY kinesin light chain interacting caytaxin)
- INSIG2 (insulin induced gene 2)
- DIPK1B (divergent protein kinase domain 1B)
- CDC42EP1 (CDC42 effector protein 1)
- UBE2A (ubiquitin conjugating enzyme E2 A)
- SPMIP8 (sperm microtubule inner protein 8)
- LEF1 (lymphoid enhancer binding factor 1)
- EXD1 (exonuclease 3'-5' domain containing 1)
- CNGA1 (cyclic nucleotide gated channel subunit alpha 1)
- SH3GLB2 (SH3 domain containing GRB2 like, endophilin B2)
- ZNHIT2 (zinc finger HIT-type containing 2)
- CACNA1C (calcium voltage-gated channel subunit alpha1 C)
- EIF1B (eukaryotic translation initiation factor 1B)
- KCNJ12 (potassium inwardly rectifying channel subfamily J member 12)
